Set: LJP006 LNCAP 24H-GSK-2126458-0.12
Species: Homo sapiens
Database: Enrichr library LINCS L1000 Chem Pert
Set type: genes differentially expressed after treatment with a drug or compound
Resource: https://clue.io/

Up-regulated or higher (135):
- MARCKS (myristoylated alanine rich protein kinase C substrate)
- ANXA1 (annexin A1)
- CP (ceruloplasmin)
- NFKBIA (NFKB inhibitor alpha)
- LAMC2 (laminin subunit gamma 2)
- ITGA10 (integrin subunit alpha 10)
- CTDSP2 (CTD small phosphatase 2)
- SIRT3 (sirtuin 3)
- PTGIS (prostaglandin I2 synthase)
- PCBP2 (poly(rC) binding protein 2)
- HBP1 (HMG-box transcription factor 1)
- ADD3 (adducin 3)
- ATMIN (ATM interactor)
- LXN (latexin)
- KIZ (kizuna centrosomal protein)
- FXR1 (FMR1 autosomal homolog 1)
- PPP1CB (protein phosphatase 1 catalytic subunit beta)
- RPS11 (ribosomal protein S11)
- CCN2 (cellular communication network factor 2)
- LGALS8 (galectin 8)
- GCC2 (GRIP and coiled-coil domain containing 2)
- CRISP3 (cysteine rich secretory protein 3)
- SORL1 (sortilin related receptor 1)
- STON1 (stonin 1)
- GRB7 (growth factor receptor bound protein 7)
- SOCS2 (suppressor of cytokine signaling 2)
- AMACR (alpha-methylacyl-CoA racemase)
- SPDEF (SAM pointed domain containing ETS transcription factor)
- RSL1D1 (ribosomal L1 domain containing 1)
- TNFSF10 (TNF superfamily member 10)
- DNAJC12 (DnaJ heat shock protein family (Hsp40) member C12)
- SCARB2 (scavenger receptor class B member 2)
- IGBP1 (immunoglobulin binding protein 1)
- ST13 (ST13 Hsp70 interacting protein)
- EIF4B (eukaryotic translation initiation factor 4B)
- TM4SF1 (transmembrane 4 L six family member 1)
- TIMM9 (translocase of inner mitochondrial membrane 9)
- RAPGEF2 (Rap guanine nucleotide exchange factor 2)
- CDIPT (CDP-diacylglycerol--inositol 3-phosphatidyltransferase)
- OGT (O-linked N-acetylglucosamine (GlcNAc) transferase)
- PCMTD2 (protein-L-isoaspartate (D-aspartate) O-methyltransferase domain containing 2)
- LIMS1 (LIM zinc finger domain containing 1)
- HERC6 (HECT and RLD domain containing E3 ubiquitin protein ligase family member 6)
- IGF1R (insulin like growth factor 1 receptor)
- IFITM1 (interferon induced transmembrane protein 1)
- WASHC4 (WASH complex subunit 4)
- HNRNPA1 (heterogeneous nuclear ribonucleoprotein A1)
- MMP7 (matrix metallopeptidase 7)
- SAT1 (spermidine/spermine N1-acetyltransferase 1)
- H2BC5 (H2B clustered histone 5)
- RPL31 (ribosomal protein L31)
- SARAF (store-operated calcium entry associated regulatory factor)
- SPATA20 (spermatogenesis associated 20)
- VPS51 (VPS51 subunit of GARP complex)
- EIF2S3 (eukaryotic translation initiation factor 2 subunit gamma)
- GATAD1 (GATA zinc finger domain containing 1)
- GHR (growth hormone receptor)
- KLK2 (kallikrein related peptidase 2)
- PDZD2 (PDZ domain containing 2)
- GOLGA8B (golgin A8 family member B)
- PDLIM5 (PDZ and LIM domain 5)
- SELENOP (selenoprotein P)
- SLC25A6 (solute carrier family 25 member 6)
- GBP2 (guanylate binding protein 2)
- ID4 (inhibitor of DNA binding 4)
- IMPDH2 (inosine monophosphate dehydrogenase 2)
- ERBB3 (erb-b2 receptor tyrosine kinase 3)
- TOMM20 (translocase of outer mitochondrial membrane 20)
- ZNF277 (zinc finger protein 277)
- GUSBP3 (GUSB pseudogene 3)
- SH3GLB1 (SH3 domain containing GRB2 like, endophilin B1)
- CDKN1B (cyclin dependent kinase inhibitor 1B)
- LOC100506168
- LTA4H (leukotriene A4 hydrolase)
- MOAP1 (modulator of apoptosis 1)
- TFPI2 (tissue factor pathway inhibitor 2)
- GOLGA8H (golgin A8 family member H)
- QARS
- MAFF (MAF bZIP transcription factor F)
- ABCC4 (ATP binding cassette subfamily C member 4 (PEL blood group))
- CHI3L1 (chitinase 3 like 1)
- SCGB1D2 (secretoglobin family 1D member 2)
- PTN (pleiotrophin)
- CREG1 (cellular repressor of E1A stimulated genes 1)
- AMPD3 (adenosine monophosphate deaminase 3)
- CDK19 (cyclin dependent kinase 19)
- MYC (MYC proto-oncogene, bHLH transcription factor)
- RNASET2 (ribonuclease T2)
- DUSP4 (dual specificity phosphatase 4)
- BTG1 (BTG anti-proliferation factor 1)
- HLA-E (major histocompatibility complex, class I, E)
- CD163 (CD163 molecule)
- LETMD1 (LETM1 domain containing 1)
- LGR4 (leucine rich repeat containing G protein-coupled receptor 4)
- MT2A (metallothionein 2A)
- MEAF6 (MYST/Esa1 associated factor 6)
- GJA1 (gap junction protein alpha 1)
- FOXO4 (forkhead box O4)
- CPD (carboxypeptidase D)
- CSGALNACT1 (chondroitin sulfate N-acetylgalactosaminyltransferase 1)
- TPP1 (tripeptidyl peptidase 1)
- IFITM2 (interferon induced transmembrane protein 2)
- IGFBP3 (insulin like growth factor binding protein 3)
- NCOA2 (nuclear receptor coactivator 2)
- IRS2 (insulin receptor substrate 2)
- ITM2B (integral membrane protein 2B)
- TXNIP (thioredoxin interacting protein)
- GOLGA8A (golgin A8 family member A)
- FOXN3 (forkhead box N3)
- EIF3F (eukaryotic translation initiation factor 3 subunit F)
- H2AC25 (H2A clustered histone 25)
- SCGB2A2 (secretoglobin family 2A member 2)
- ZNF91 (zinc finger protein 91)
- YPEL5 (yippee like 5)
- CAMLG (calcium modulating ligand)
- CSNK2A2 (casein kinase 2 alpha 2)
- ZMIZ1 (zinc finger MIZ-type containing 1)
- SPP1 (secreted phosphoprotein 1)
- PABPC3 (poly(A) binding protein cytoplasmic 3)
- CCNG1 (cyclin G1)
- PEX11A (peroxisomal biogenesis factor 11 alpha)
- BNIP3L (BCL2 interacting protein 3 like)
- SORBS1 (sorbin and SH3 domain containing 1)
- SEMA3C (semaphorin 3C)
- S100A13 (S100 calcium binding protein A13)
- POLR1D (RNA polymerase I and III subunit D)
- NPIPB3 (nuclear pore complex interacting protein family member B3)
- WDR45 (WD repeat domain 45)
- PTEN (phosphatase and tensin homolog)
- HSD17B11 (hydroxysteroid 17-beta dehydrogenase 11)
- BPTF (bromodomain PHD finger transcription factor)
- KLK3 (kallikrein related peptidase 3)
- CPE (carboxypeptidase E)
- BHLHE41 (basic helix-loop-helix family member e41)
- IRS1 (insulin receptor substrate 1)

Down-regulated or lower (135):
- CHEK2 (checkpoint kinase 2)
- TMPO (thymopoietin)
- CENPM (centromere protein M)
- LSM4 (LSM4 homolog, U6 small nuclear RNA and mRNA degradation associated)
- RFC4 (replication factor C subunit 4)
- MCM6 (minichromosome maintenance complex component 6)
- RAD51 (RAD51 recombinase)
- PHGDH (phosphoglycerate dehydrogenase)
- RMI1 (RecQ mediated genome instability 1)
- RANBP1 (RAN binding protein 1)
- RFC3 (replication factor C subunit 3)
- DDIT4 (DNA damage inducible transcript 4)
- FANCI (FA complementation group I)
- WARS1 (tryptophanyl-tRNA synthetase 1)
- RAD51AP1 (RAD51 associated protein 1)
- STC2 (stanniocalcin 2)
- DIO1 (iodothyronine deiodinase 1)
- SLC7A11 (solute carrier family 7 member 11)
- MAD2L1 (mitotic arrest deficient 2 like 1)
- PCLAF (PCNA clamp associated factor)
- SPC25 (SPC25 component of NDC80 kinetochore complex)
- NUSAP1 (nucleolar and spindle associated protein 1)
- KIF20A (kinesin family member 20A)
- PNP (purine nucleoside phosphorylase)
- TIMELESS (timeless circadian regulator)
- EZH2 (enhancer of zeste 2 polycomb repressive complex 2 subunit)
- DTL (denticleless E3 ubiquitin protein ligase adapter)
- KLF4 (KLF transcription factor 4)
- COTL1 (coactosin like F-actin binding protein 1)
- SDF2L1 (stromal cell derived factor 2 like 1)
- GINS2 (GINS complex subunit 2)
- GATA3 (GATA binding protein 3)
- EXO1 (exonuclease 1)
- CKS1B (CDC28 protein kinase regulatory subunit 1B)
- CDK2 (cyclin dependent kinase 2)
- EBP (EBP cholestenol delta-isomerase)
- SNRNP25 (small nuclear ribonucleoprotein U11/U12 subunit 25)
- PCK2 (phosphoenolpyruvate carboxykinase 2, mitochondrial)
- TUBG1 (tubulin gamma 1)
- GARS1 (glycyl-tRNA synthetase 1)
- PMAIP1 (phorbol-12-myristate-13-acetate-induced protein 1)
- GK (glycerol kinase)
- SCD (stearoyl-CoA desaturase)
- FBXO5 (F-box protein 5)
- CENPU (centromere protein U)
- ATAD2 (ATPase family AAA domain containing 2)
- CEP55 (centrosomal protein 55)
- STMN1 (stathmin 1)
- PTGS2 (prostaglandin-endoperoxide synthase 2)
- TYMS (thymidylate synthetase)
- DHFR (dihydrofolate reductase)
- BRCA1 (BRCA1 DNA repair associated)
- BIRC5 (baculoviral IAP repeat containing 5)
- TPX2 (TPX2 microtubule nucleation factor)
- SUV39H1 (SUV39H1 histone lysine methyltransferase)
- RPL39L (ribosomal protein L39 like)
- GINS4 (GINS complex subunit 4)
- CDC25A (cell division cycle 25A)
- MCM4 (minichromosome maintenance complex component 4)
- PIK3R3 (phosphoinositide-3-kinase regulatory subunit 3)
- SHMT1 (serine hydroxymethyltransferase 1)
- PRC1 (protein regulator of cytokinesis 1)
- MELK (maternal embryonic leucine zipper kinase)
- PCNA (proliferating cell nuclear antigen)
- VRK1 (VRK serine/threonine kinase 1)
- RNASEH2A (ribonuclease H2 subunit A)
- CDKN3 (cyclin dependent kinase inhibitor 3)
- CSTA (cystatin A)
- OLFM1 (olfactomedin 1)
- RFC2 (replication factor C subunit 2)
- DCK (deoxycytidine kinase)
- IGL (immunoglobulin lambda locus)
- POLE2 (DNA polymerase epsilon 2, accessory subunit)
- MCM7 (minichromosome maintenance complex component 7)
- RRM2 (ribonucleotide reductase regulatory subunit M2)
- MCM3 (minichromosome maintenance complex component 3)
- LYZ (lysozyme)
- TUBB4B (tubulin beta 4B class IVb)
- CDCA4 (cell division cycle associated 4)
- TRIP13 (thyroid hormone receptor interactor 13)
- KIF18B (kinesin family member 18B)
- CKS2 (CDC28 protein kinase regulatory subunit 2)
- FEN1 (flap structure-specific endonuclease 1)
- NQO1 (NAD(P)H quinone dehydrogenase 1)
- GALE (UDP-galactose-4-epimerase)
- DDX39A (DExD-box helicase 39A)
- ASF1B (anti-silencing function 1B histone chaperone)
- AKR1C3 (aldo-keto reductase family 1 member C3)
- MGP (matrix Gla protein)
- MCM5 (minichromosome maintenance complex component 5)
- TUBB (tubulin beta class I)
- POLA2 (DNA polymerase alpha 2, accessory subunit)
- CDC42 (cell division cycle 42)
- ACOT7 (acyl-CoA thioesterase 7)
- LTF (lactotransferrin)
- CDCA3 (cell division cycle associated 3)
- CDC6 (cell division cycle 6)
- TACC3 (transforming acidic coiled-coil containing protein 3)
- HOXC10 (homeobox C10)
- PSAT1 (phosphoserine aminotransferase 1)
- LMNB1 (lamin B1)
- UBE2S (ubiquitin conjugating enzyme E2 S)
- MYBL1 (MYB proto-oncogene like 1)
- ZWINT (ZW10 interacting kinetochore protein)
- ELOVL6 (ELOVL fatty acid elongase 6)
- FRY (FRY microtubule binding protein)
- DACH1 (dachshund family transcription factor 1)
- FOXM1 (forkhead box M1)
- RFC5 (replication factor C subunit 5)
- TK1 (thymidine kinase 1)
- MCM10 (minichromosome maintenance 10 replication initiation factor)
- H2AX (H2A.X variant histone)
- KCNJ15 (potassium inwardly rectifying channel subfamily J member 15)
- ASNS (asparagine synthetase (glutamine-hydrolyzing))
- EIF4EBP1 (eukaryotic translation initiation factor 4E binding protein 1)
- LMO4 (LIM domain only 4)
- CDK1 (cyclin dependent kinase 1)
- CCNA2 (cyclin A2)
- SMC4 (structural maintenance of chromosomes 4)
- ENO1 (enolase 1)
- OIP5 (Opa interacting protein 5)
- SHCBP1 (SHC binding and spindle associated 1)
- PBK (PDZ binding kinase)
- ACAT2 (acetyl-CoA acetyltransferase 2)
- LIPG (lipase G, endothelial type)
- CCNE2 (cyclin E2)
- ZWILCH (zwilch kinetochore protein)
- CDC45 (cell division cycle 45)
- MYBL2 (MYB proto-oncogene like 2)
- MARS1 (methionyl-tRNA synthetase 1)
- GINS1 (GINS complex subunit 1)
- IDI1 (isopentenyl-diphosphate delta isomerase 1)
- NEMP1 (nuclear envelope integral membrane protein 1)
- TUBB3 (tubulin beta 3 class III)
- IL7R (interleukin 7 receptor)
